# SMYD3

Organism: Homo sapiens
Source: CM4AI KOLF21J CRISPRi Gene Perturbation Atlas, Harmonizome

Up-regulated genes (233):
ABCA4 ABCB11 ABCC9 ABCD2 ACE2 ACKR2 ACTN3 ADGRV1 AGAP6 AK2 AKR7A3 AKR7L ALB ALDH3B2 AMHR2 ANP32E ANXA10 ARGFX ARL6IP4 ARRDC2 ATF7 ATOH1 AWAT1 BANF2 BCAT1
BMP5 C11orf86 C7 CALHM3 CAMK2B CASP4 CASP8AP2 CCBE1 CCDC154 CCDC198 CCER2 CCSER2 CDC20B CELA3A CEP295NL CEPT1 CFAP206 CFAP70 CFI CGN CINP CLDN16 CMKLR1 CNOT7 CNTF
COLEC10 COX6A2 COXFA4L2 CPN2 CPSF4L CRADD CREBRF CRH CRYBB2 CTXND1 CXCL6 CXorf58 CYLC1 DACH2 DDX60L DENND2D DGCR6 DLK1 DMBX1 DPP9 DYNAP EFCAB5 EFCAB9 ELAVL4 ENPP7
EPHA6 ERFL ERVFRD-1 FAM204A FAM240A FAM78B FCN3 FGFBP1 FOLR1 FRMD4A GABRA4 GAGE10 GAL3ST2 GART GBP6 GLIPR1 GLRA3 GML GNAT2 GOLGA7B GOLGA8N GPHRB GPR35 GPR50 GPR55
GREP1 H3C3 HHEX HOMEZ HTD2 IL12A IL40 IMPG1 INSRR IRX4 ITGAD IZUMO1 KCNJ15 KCNK16 KIF13B KIF3A KLK15 LCN1 LCT LIPF LOC124905976 LRP11 LRRC31 LURAP1L MAGEA2
MAL MAPK15 MATCAP2 MESP1 MOBP MRGPRE MRGPRF MT1E MTFP1 MYADML2 MYH1 NANOS1 NCAPG NDRG3 NDUFB10 NPIPB7 NUTM2F NXPE2 OIT3 OOSP4A OR10A2 OR13G1 OR2A12 OR2A5 OR4D9
OR51A7 OR51M1 OR5V1 PAX8 PCDHA5 PCDHGA12 PCDHGA3 PCDHGB5 PGA5 PLA2G12B PLA2G2A PLAAT2 PLEKHS1 PLK3 POF1B POU3F3 PPM1N PRAF2 PROB1 PRR11 PSKH2 PTPRB PTPRS PUM1 RAD51D
RALGAPA2 RBL1 RGPD3 RHAG RHBDF1 RLN1 RNF185 ROBO3 S100A5 SAMD15 SCGB1A1 SCN7A SCN8A SEC14L3 SERTM1 SERTM2 SF3A2 SH3TC1 SH3TC2 SIM2 SLC5A8 SMYD1 SPMAP2L SPTA1 TACR2
TBCEL TLK1 TMEM184A TMEM253 TMEM45B TMPRSS11F TNFSF4 TNPO2 TOP1 TPPP TRARG1 TRIT1 TRPV5 TRPV6 TSKS TSPAN10 TTC9B UCP3 USP22 VHLL VIT VN1R1 WFDC13 WHAMM XKR3
YPEL1 ZBTB2 ZC3H12D ZNF534 ZNF609 ZNF648 ZNF705D ZNF726
